# CPC005 PC3 24H-liothyronine (l- isomer) sodium-10.0

Organism: Homo sapiens
Source: Enrichr library LINCS L1000 Chem Pert
Set type: genes differentially expressed after treatment with a drug or compound
Resource: https://clue.io/

Up-regulated or higher (25):
ATF1, GYS1, GDPD5, APOOL, RECK, BUB1, ACVRL1, EPRS1, BLK, ANAPC5, DIPK2B, HNRNPH3, ADSL, RRAGA, AMDHD2, EPAS1, EIF1AX, EGFR, CASP10, ARHGAP28, CEP135, LCOR, EFCAB11, ADH5, BMP3

Down-regulated or lower (23):
ACAA2, ATG9A, ATP2B2, AURKA, CD84, CDV3, COPZ1, CREB3L1, CYP1A2, HTR2C, IL17RC, KDM4C, MLEC, NPHP4, PHKA1, PPP1CA, PTPN13, RELB, SLC5A6, SRC, TADA3, TIMM9, USP15
